Set: Methyldopa-325 mg/kg in Water-Rat-Liver-3d
Species: Rattus norvegicus
Database: Enrichr library DrugMatrix
Set type: genes differentially expressed in rat or human cells and tissues after a compound
Resource: https://ntp.niehs.nih.gov/drugmatrix/

Up-regulated or higher (273):
Hp, Hsd17b6, Slc38a4, Faap24, Dhtkd1, Canx, Acss2, Dusp2, Adora3, Plbd2, Clec4f, Comt, Tsc22d1, Clic2, Tpm4, Cp, Pkdcc, Mrps5, Pxmp2, Cth, Insig2, Dohh, Cyp3a23-3a1, Scp2, Ppp2cb,
Gck, Ehhadh, Smim7, Plg, Dmgdh, Lyplal1, Clta, Alb, Ephx1, Akr1d1, Ssx2ip, Tmem150a, Rbp1, Rraga, Herpud1, Adi1, Ip6k2, Rapgef5, Ebp, Slc6a13, RGD1309362, Degs1, Apoc1, Cisd1, Mgat3,
Tceal8, Tomm22, C17h6orf62-ps1, Smim14, Psmd2, Rps20, A2m, Ccl6, Ivd, Tardbp, Irf2bpl, Pgk1, Lurap1l, Ei24, Decr1, Rab11b, Lrp6, Akr1c14, Hhex, Rad23b, Rmdn3, Rnase4, Pnpla2, Cltc, Gstt3,
Cdc42ep4, Brd2, Emc3, Clpx, Cyp51, Vps51, Serping1, Mal2, Rida, Ca3, Dgat2, Sds, Atp5f1a, Zfp354a, Mgat4b, Sar1b, Pxmp4, Rab5if, Abhd14b, Kmo, Apcs, Selenop, C1s, Hrg, Plpp3,
Sumo3, Tsc22d3, Avpr1a, Enpp3, Myo9a, Ubl3, Serpind1, Zfp36, Etf1, Hsd17b12, Csad, Hsbp1, Ube2g2, Ddx27, Popdc2, Rpp14, Snw1, Apoa5, Banf1, Gldc, Gjb1, Ak2, Crot, Atp2b1, Akap4,
Rps8, Zfp638, Nlgn2, Ifrd1, Gk, Zfand6, Clu, Tmem176a, Eef1b2, Psmc4, Cmbl, Abhd17c, Pecr, Hacl1, Slc25a25, Slc38a2, Cpq, Pon1, Btg2, Scn4a, Inhbe, Atp1b1, Ube2b, Pacc1, Ninj1,
Tsku, Serpina3n, Perp, Asic3, Adh1c, Nipsnap3a, Fmo5, Acta2, C4bpa, Acox2, Tacr1, Srd5a2, Inpp5d, Lman1, UGT1A6, Cept1, Esd, Cdc50a, Dcxr, Cebpa, Ptpn11, LOC120102456, Tcp1, Syvn1, Ppp4r3a,
Ndfip1, Tat, Zc3h15-ps3, HSD3B, Ppcs, Ddx6, Echs1, Mafb, Hibadh, Wbp1l, RGD1563521, Icam1, Pah, Mmp2, Itih4, Mrpl30, Ugp2, Tob2, Retreg1, Aadat, Chst10, Mxd4, Hnrnpa1, Gc, Vmp1,
Nudt4, Chka, Snx3, Mtarc1, Il6r, Klf9, Cdkn1a, Ccl22, Enc1, Pgap6, Sec22b, Tars1, Tram1, Sypl1, Apoa2, Snx5, Cmpk1, Acsl1, Alas1, Mfsd2a, Pabir1, Adhfe1, Capn6, Cfap20, Slc40a1,
Tm4sf4, Ctsl, Man1a1, Nptxr, Pcbp1, Rcl1, Ssr3, Retsat, Rnf130, Pck1, Map3k12, C3, C5l1, Fmo3, Sert1, Ethe1, Pmvk, Chpt1, Dram2, Kcna2, Zfhx4, Rrp7a, Arl8b, Serpina11, Msmo1,
Rnaset2, Nop9, Cfi, Eif5, SULT1C1, Stat3, Glul, Socs2, Cyp7a1, Cyp2c22, Ube2g1, Phb2, Sqor, Cideb, Cldn3, Rpl6, Glod5, Aldh6a1, S100b, Hmga2, Orm1, Polg2, Arf4

Down-regulated or lower (327):
Cisd3, Shmt2, Cpt1a, Ugt2b15, Dennd2b, RGD1561181, Tmem14c, Ldhal1, Acad8, Rb1, Nrep, Acox1, Rack1, Uqcc2, Usp14, Psmg1, Stt3b, Cops9, Atp5mc1, Rpl18, Spp2, Sptbn1, Cyp3a18, Fcgrt, Fth1,
Samm50, Cavin3, Pold4, Ppa1, Stmn1, Inmt, Pdia4, Polr2i, Baat, Stx5, Nsdhl, Prkd3, Tst, Ptgr1, Mpst, Itpa, Gsta2, Ppp1cc, Nipsnap1, Lamp1, Ephx2, Vps25, Akr7a3, Gbe1, Derl1,
Srd5a1, Hspa5, Tmed10, Pgam1, Haao, Azgp1, Psmb7, Khk, Amacr, Atp5po, Sparc, Dhrs1, Gstp1, Gnpnat1, Ibsp, Rpl29, Ttc23, Rps15, Dio1, Pklr, Tmem254, Ostf1, Yipf1, Tyrobp, Slc19a2,
Mdh2, Arhgef19, Gnb1, Cdo1, Rab29, Plau, Nnt, Hspa8, Cd14, Col18a1, Mgmt, Atp5mc2, Pnp, Cyp2c11, Klc4, Kank1, Vps29, Lrpprc, Rab11a, Cyb5a, Tle5, Cxcl12, Mst1, Fetub, Ftcd,
Enpep, Bsg, Daam1, Serpina3m, Acadm, Slc22a18, RGD1564906, Kat2b, Map2k5, Rpl10, Fasn, Acadl, Psme1, Abcb6, Nr0b2, Naxe, Nme3, RGD1565157, Cela1, Fbxo9, Timm13, Gucy1b2, Nr1h4, Atp5pb, Slc37a4,
Itm2c, Irak1, Ang, Pnpt1, Psme4, Cyp1a2, Slc10a1, Psmb3, Steap3, Unc5a, Prph, Hadh, Nedd4l, Rps3a, Uso1, Uqcrc2, Ldha, Rdh5, Vkorc1, Baz1b, Trappc6a, Papss2, Sod1, Gclm, Sult1e1,
Cnot10, Apoa1, Tmem223, Sult2a1, Cdip1, Xpo7, C4bpb, Asgr2, Pccb, Otc, Tarbp2, Ttn, Urod, Tpt1, LOC100125365, C1h11orf58, Acaa1b, Nedd8, P4hb, Bkgd, Dpys, Me1, Babam2, Cyp4f6, Acads,
Tmem50a, Prodh2, Acly, Smpd1, Jtb, Lrp1, Rpl12, Cox7b, Lamp2, Cdc42, Abcc6, Dab2ip, Ufsp2, Cyp2f4, Tmed9, Ndufv2, Urah, Mvk, Fabp1, Dctpp1, C5h1orf210, Bri3, Eef2, Fem1b, Msrb1,
Cd63, Arap1, Lmbrd1, Cyp2c6, Cpn1, Nudt7, Txn1, G0s2, Slc22a7, Hacd2, Gamt, Inpp5b, Cox5a, Copa, Nfe2l2, Cyp2a2, Mtarc2, Ca5a, Cyp2e1, Osgin1, Rps19, Nme2, Igfbp3, Macrod1, Echdc2,
Acsl4, Stac3, Mgst1, Use1, Tubb5, Churc1, Git2, Reln, Rpl32, Slc25a30, Asgr1, Snrnp25, Fads1, Rpl23, Ubl4a, Oaf, Mbl1, Prdx1, Selenow, Apoe, Ndufb7, Tmed7, Acaa2, Erp29, Slc22a1,
Wfdc2, Rnf10, Psmc1, Ces1c, Prdx2, Fam98a, Cd302, Gnmt, C1qa, Alcam, Xylb, Carhsp1, Hsd17b2, Tuba1b, Pigr, Cpb2, Psmc2, Rheb, Fmo1, Pemt, Kynu, Stat2, Calm2, Snrpel1, Mrpl18,
Crym, Slc25a3, Tmem256, Luc7l2, Fcna, Fkbp11, Lamtor2, Sdf4, Cope, Ndufa5, Atp6ap2, LOC120101643, Jade1, Alas2, Abcb11, Bckdhb, Fabp7, Acadvl, Eci3, LOC685548, Aldh3a2, Rps17, Rpl10a, Mrpl28, F10,
Nedd4, Itih3, Macroh2a1, Pdia3, Nr1h3, Zfp36l1, Rpl39, Fh, Ahcy, Lipc, Alad, Serpina10, Rbis, Dnase1l3, Id3, Ndufb8, Dusp11, Bola1, Polr2g, Akr1a1, Hao2, Gstm1, Gsta3, Prdx4, Rps6, Mrpl15,
Rps10
